BRD-K56531121
Homo sapiens, Harmonizome dataset LINCS L1000 CMAP Chemical Perturbation Consensus Signatures

Set type: small molecule perturbation
Association: gene-small molecule associations by differential expression of gene following small molecule perturbation
Measurement: gene expression by L1000 assay

Increased expression (198):
SLC35A3, CYP1A1, PARD6B, HLA-DRB6, CIDEA, GALR1, HLA-DMA, MICA, RAMP3, HSDL2, FYN, EGFR, GPX3, IFI27, VAMP5, POU3F1, FEZ1, CTNS, IFI44, CBR3, STXBP1, MICB, SRPX, RAB5IF, ADIPOQ,
S100B, KITLG, H2AC13, TRPM8, EBNA1BP2, ASAP3, WNT16, RAB40AL, PSMB9, PIGT, CIDEC, MIA, PTTG1IP, KLHL1, PTPRZ1, BAG1, PECR, FNTB, PRIM2, TREX2, LYVE1, SDHA, AKT1, ABCA8, NAT1,
CHRNA9, CRY1, IDH3A, PSPN, H2AC14, TM7SF2, CXCL14, CRABP2, FLT3LG, MATN4, ABCD3, SLC25A20, WIF1, KLK14, SPCS1, ST3GAL4, DUSP14, DCHS1, TMEM165, ANOS1, GLB1, PRMT7, EBF2, EMP2, SIX1,
PRPH, TIMM22, ADCYAP1R1, PMP2, NAAA, SNRNP27, PLGRKT, HEY1, UFM1, SGCE, GPR143, PLP1, ARR3, CITED1, RAB4A, KAZALD1, FZD9, LIFR, PKIA, SPINK5, ACKR1, MLN, POU3F2, SERPINA3, GOLGA2P5,
ADCY9, HABP4, PHKG1, ADK, LACTB2, HLA-DPA1, RAP1GAP, RHOC, ATP6V0A4, SCN5A, PPA1, IFI30, IGFLR1, VPS26A, DSTN, SLC46A3, PIWIL2, ANGPTL7, ELOVL4, BTNL8, GDAP1, RYR1, PTP4A1, QKI, SLC7A6,
DDX11, MTRR, DCXR, NANS, ACSM1, WNT11, RPL23AP32, UCHL3, SKIC8, TENT5A, RHOA, ARL3, DBH, ITGB8, TFPI2, TYROBP, CHPT1, RNASE6, KANK3, EPB41L4A, MED31, L1CAM, PRAMEF11, ACSL5, SYTL2,
NEUROG3, PDCD6, AVPR2, H2AP, FBLN5, ACSF2, TSPAN3, PCDHA10, TUBB2B, OTUD7B, FCGBP, GLO1, PPP2R5A, DISC1, PLA2G2A, NECAB3, GFRA2, MAP3K13, IL33R, RPIA, ATP2C2, CLEC3B, ZNF362, PDK3, BPNT2,
TRAT1, ASTN2, CFI, AGMAT, GPER1, DNAH17, PSME2, OR3A2, GFRA3, IFI44L, BLVRA, CTSC, GSN, CLUHP3, ZNF79, CCNJ, CCL25, ASCC3, PDCD2, HLA-DQB2, LBX1, SNX17, CRIP1

Decreased expression (230):
KAT6B ERBB4 KCNN2 MSL1 DGKB JUP TAF6 CEBPD USP25 ZNF692 GGA1 CDK14 INTS3 PID1 NLRP3 PABPC4 FPR2 PPP1R10 CNKSR2 FAM50B MYLK RTF1 MAPK6 SLC8A2 SATB1
LRRK1 CDC42BPB EHD3 LHPP MAN1A2 HSP90B2P CHST1 TSPOAP1 ACTN1 MACROH2A1 ITGB5 STK25 DHDDS SLC3A1 TYW2 TREM1 ATP11B ZBTB22 CYP4F3 ANO1 CSPP1 DCAF8 MAST2 WDFY3 NOL9
SLC27A3 FAIM KIAA0319 PFN2 RPP38 TZMP1 CCND1 ARID3A AMPD2 ERLIN2 EFCAB14 ELL ST3GAL6 FASTK TMCO6 BTBD2 AVEN GNB5 ARID1A CCDC81 NUMA1 MEFV CPN1 SERPINB10 APOL1
LRRC47 SCMH1 STAP2 LIMK2 MAP2K4 CALB1 LRRN2 ATAD2B LDB2 PDGFRB SRRM1 PATZ1 AGRN LRRC8D MTUS2 NUP133 PLSCR4 TBC1D1 RAB36 IL15RA IL1RN REPIN1 RNF44 SVIL SFI1
FOXJ2 WIPF2 TCF20 GSAP SQOR EIF4B KCNJ6 FBXO46 DSP PPP1R11 KLF8 ACIN1 ARIH1 EIF3L RBFOX2 OXSR1 PIP5K1C INTS11 TNFAIP8 SRRM2 NF1 CSF3R PLAA AKAP8 BCL11A
NUCLEOLIN ZNF235 CBX7 FSCN1 CACNA1H SLC43A1 FEM1B ZXDC PIK3CB POLDIP3 SEC62 DALRD3 PIAS4 KIAA0930 BRD1 SCARF1 ANKRD6 P2RX1 CDC42EP3 RIC3 PTPRN KLHL9 PHACTR1 C2CD3 ASPN
BBS1 LARP4B RPS24 CTDSP1 POLD3 DENND2D YWHAE PDS5B GORASP1 ZNF74 PIGV TTLL12 NOP10 ACTR3B MAPK7 STK38L BICRAL DYNC1I1 POLR3B GMEB2 SLC12A6 ADAMTS5 DPY19L2P2 ANP32A SRSF5
SCAMP5 KCNJ2 DPEP1 EIF4ENIF1 RBM41 KPNA1 IPCEF1 JCAD PPFIA1 USP22 INAVA SSH3 PPFIA2 MAGEF1 USP3 PEX14 RNF111 CBX5 FTH1 COL11A1 ZNF281 ARHGEF2 EGLN1 NFASC CACNA1C
ZNF282 PLCH1 SERPINB2 PLA2G1B SMYD3 MINK1 RNF128 ZBTB40 RASA2 CKAP4 EMSY MEIS2 FRMPD4 CPSF1 MEX3D RREB1 OBSL1 LRRC14 UPF2 CFLAR ZNF783 SULF1 VAV3 KCND3 ZNF444
PKD2 UBE2G1 DYNC1I2 FAM193A SHISAL1
